LJP006 A549 24H-PF-562271-10
Homo sapiens, Enrichr library LINCS L1000 Chem Pert

Set type: genes differentially expressed after treatment with a drug or compound
Resource: https://clue.io/

Up-regulated or higher (185):
A2M, ADAMTS1, ADCY1, ADD3, ADGRF5, ADH1B, ADIRF, AGT, ALB, ALDH1A3, ALDH5A1, AMFR, ANO1, ANXA3, AOC1, APOC2, APOD, AQP1, ASPN, ATF3, ATP5IF1, BEX1, BEX4, BHLHE40, BHMT2,
C1orf54, C3, CADM1, CAV2, CCN1, CCN2, CDK5R1, CFB, CFI, CLEC2B, COL11A1, COL15A1, COL21A1, CP, CPE, CPM, CPVL, CSDE1, CXCL8, CYP2J2, DEFA4, DEFB1, DENND2D, DNAJC6, DSP,
DST, ECM1, EFEMP1, EFNB2, EGR1, EGR3, EIF5A, ENPP2, EPAS1, EPCAM, EPHX1, F3, F8, FBLN1, FCGR1BP, FLT1, FMO2, FOLH1, FOLR1, FOS, FOSB, FOXF1, FUCA1, GADD45A, GATA2,
GOLGA8H, GPM6A, GPNMB, GPR183, GPX3, GSTM3, H1-2, H2BC4, HAMP, HBEGF, HEG1, HLA-B, HLA-C, HLA-DQA1, HLA-E, HP, IDS, IER3, IFI6, IFITM1, IFITM2, IFT25, IGFBP5, IGFBP7, IL6,
ISG15, JAG1, KRT19, LAMP1, LAMP2, LEF1, LGALS3, LYN, MAN1C1, MAN2B2, MAOA, MAPK13, MEIS2, METRN, MGP, MLF1, MT1E, MT1F, MT1G, MT1H, MT1HL1, MT1M, MT1X, MT2A, NDUFA13,
NID2, NMU, NR4A2, OLFM4, OPTN, ORM1, OSR2, PEG3, PER2, PFN2, PLAT, PPT1, PRDX2, PROS1, PRSS21, REG1A, RGCC, RGS5, RNASET2, RTN1, SATB1, SCPEP1, SELENOP, SERPINA3, SERPINA5,
SERPINE1, SERPINF1, SERPING1, SESN1, SFRP1, SH3YL1, SMARCA4, SMYD3, SNX10, SPARCL1, SPATS2L, STAT3, SYBU, TENT5A, TF, TIMP3, TIPARP, TMBIM6, TMEM59, TMOD1, TMSB15A, TSC22D3, TSPAN7, TTC3, TUSC3,
TXNIP, UBL5, UGDH, VSIG4, VTCN1, VWA5A, WLS, XIST, ZNF91, ZSCAN18

Down-regulated or lower (71):
ADGRG2 ALDH3A1 ALDH3A2 ASPM ATF5 ATP1B1 AURKA AUTS2 BLMH CA12 CANT1 CCNA2 CCNB2 CDC20 CDC25B CDC6 CEBPA CENPA CMAHP CRIP1 CSTF1 CTBP2 DDIT4 DKK1 DLGAP5
DNAJA1 DNAJB1 ERBB2 FEN1 FSCN1 GEMIN4 GINS1 GLOD4 H2AX HMGCS1 HOXC6 HPGD HSPA1A HSPA2 HSPA8 HSPH1 IGF1R IMP3 KEAP1 LRP4 MAP7 MARCKS MELK MREG MRPS12
MRPS2 MSH6 NOP56 NUP62 PLCXD1 PLIN2 POLE2 PWP1 RAB4A RFC3 RGS2 RPP25 RRS1 S100A7 THAP11 TMPO TRIM16 TSPYL5 TUBB4B UBE2C XBP1
